Linoleic-Acid
Homo sapiens, Enrichr library LINCS L1000 Chem Pert Consensus Sigs

Set type: genes differentially expressed after treatment with a drug or compound
Resource: https://maayanlab.cloud/sigcom-lincs/#/Download

Up-regulated or higher (247):
NCALD, PTN, COASY, CLNS1A, TLE1, RRS1, NAA15, PRDX2, SRSF1, PRMT5, MPHOSPH6, SFRP1, RNASET2, LAMB1, TUBB6, FKBP11, NDRG2, NPM1, SMAD3, MARCKS, DDIT4, MEST, ECM1, SMC1A, SERPINF1,
LAMP1, PUM3, BST2, CDCA4, HSPA8, FGFR1, PLP1, UPK1B, ZNF185, PBX1, ELP1, DNAJC7, CSNK1A1, ASRGL1, MATN2, TIPARP, GAA, KPNA2, KRT7, GPM6B, UBE2G2, KLF10, NUCB2, CCN2, DCPH1,
KRR1, PPRC1, UCP2, ITM2C, NMD3, SOX4, BTBD3, DIO2, KRT17, CCND2, RAB11FIP1, HEY1, TNS3, TF, SNCAIP, PPIH, RIOX2, UQCRC2, TIMM9, ZNF512B, TIPIN, IRS1, ZNF160, GRAMD2B, APOC2,
BHLHE40, ARHGEF40, NUP93, PNN, TRIM22, CYTL1, ID3, MRPS30, NAXD, COL5A1, CPE, LRRC17, IGF1, PRR11, SLC2A10, MUC16, NBPF10, U2AF1, ID1, MCL1, EIF5B, TFDP1, VCAN, PBK, PWP1,
PPIF, SDF2L1, TRIAP1, ARMCX3, SRGN, HOOK2, RRBP1, CIRBP, NAT10, TPBG, BRCA1, LAPTM4B, GREB1, CCND1, ABCE1, NASP, SPRED2, IMPDH2, KRT8, AURKA, CA2, MAT2A, CLEC11A, ANO1, CYBA,
EFCAB14, LSM6, COL16A1, CCN1, TSR1, ISLR, LTBP3, PALLD, MYRF, MARCKSL1, SHCBP1, PEG3, FXN, SUB1, STX16, GAR1, LAMP5, PTCH1, NPM3, NR2F1, CHERP, SSBP1, FAM3C, UBQLN2, GLIPR1,
SOBP, ALG8, MRTFB, MRPS28, SMARCE1, EYA2, GPM6A, CHAC1, CDC20, TBP, SPARCL1, CPS1, STK10, PABPC4, FGFR3, PARP2, COL15A1, EBNA1BP2, LY6E, TSLIG3A, HNRNPM, PMP2, U2SURP, POLR2K, MYCBP,
SCGB2A1, GNL3, HNRNPU, GOLGA8A, SCG5, NPTX1, MMD, HNRNPD, BRD4, SFPQ, CCNA2, TSKU, VDAC1, GJA1, THBS1, NNT, YTHDF1, CCDC47, UTP3, SCRG1, PPBP, PAICS, DHRS2, IL6ST, ESR1,
CPSF6, ECPAS, NTM, MRC2, CHMP6, HOMER1, APEX1, TTC3, SORD, A2M, PDIA3, LMO2, PHLDA1, NOLC1, PDE8B, EIF2S3, DACT1, SLC25A32, MTDH, GRB14, SPON1, MSLN, PODXL, CFI, ERLIN1,
ZMAT3, MPPED2, PAK1, MBOAT7, AREG, TRAM2, COL7A1, HSPA9, PTPRZ1, LGALS3BP, PTDSS1, GLI2, PUF60, FAH, PLK1, PNO1, BHLHE41, LUC7L2, NUP85, XPNPEP1, FBL, SERPINA5

Down-regulated or lower (244):
CCL19, KCNJ2, TMSB15A, HMGCR, HSPA2, CEACAM6, YPEL5, HLA-DQA1, CCL20, MB, IDO1, GPER1, TFDP2, STK38, PLA2G15, SSBP2, CYFIP2, TRAF5, MMP9, CCNG2, CXCL1, BASP1, HMOX1, TFPI, FAM8A1,
PSMB9, CBLB, GUCY1A1, KCNMB1, RIMS3, RNF103, CXCL3, KLHL21, SNX6, TSC22D3, HEBP1, PNMA2, GALC, MSMO1, LSS, LCN2, GCH1, PCP4, ATP8A1, TP53BP2, KDM5D, PHYH, ODC1, ATP6V1E1, AGTR1,
DES, TRIB3, RPS4Y1, CXCL5, LPIN1, PMM1, COL1A2, PMP22, ST6GALNAC5, WFDC2, LTF, ATP1B1, MYO1D, LYST, TTC13, MAOA, HSPBAP1, SYNM, ATP2C1, TUBA1A, DCLK1, OSBPL10, AOX1, FKBP4, PSEN1,
MGAM, OPTN, GNG11, CCN5, CD52, PHTF2, TMEM158, DNAJB2, CSRNP2, FADS2, JAG1, IDI1, NUPR1, CTSZ, GSAP, SRD5A1, STK26, KLHDC2, BCL11A, CST7, ENO2, BCL7A, LDB3, COCH, ACSL1,
POLR2I, LMOD1, CXCL10, CRYAB, CASP3, UCHL1, DEPP1, RETREG1, KLHL24, SYBU, ATP11B, NPC1, CHI3L1, CXCL13, CASQ2, TGFA, DIPK1A, SLCO4A1, AGAP1, PPL, PRF1, NDRG1, APOBEC3B, EIF2AK3, IL7R,
TSPAN8, CPB1, RRAGD, BNIP3, CACNA2D2, TACC2, GTF2E2, STK38L, BLVRB, MMP7, DAPK1, RNF43, XCL1, PCOLCE2, HMGCS1, RIOK3, CD2, ITM2A, TARP, RTN1, AQP3, GEM, ACTC1, GRK5, TUBB2A,
MLF1, SC5D, CREBL2, HACD1, PYGB, HSPB8, MYO6, INSR, ADAMTS1, SRC, FNBP1, LAMP3, ALDH3A2, CEBPD, FBXL14, GALNT14, HTATIP2, JCHAIN, GULP1, PLN, ISG20, PERP, SLC12A2, LGR5, CD3D,
TXNRD1, GPNMB, FADS1, FAM171A1, SQSTM1, BNIP3L, AKR1C3, FAM117A, PLBD1, RESF1, ACTG2, TNIP1, EIF1AY, APOBEC3G, IGFBP2, COBLL1, MCTP1, INSIG1, EPB41L3, CFB, AOC1, ENPP4, QPCT, PRUNE2, RNF13,
ANKRD10, REG1A, ADA, CXCL11, MMP1, ZEB2, CD9, GLS, SQLE, CNPPD1, G6PD, HBP1, SDCBP, CD8A, SLC2A6, CALML3, CKB, KDM3A, KCNS3, S100A9, GLRX, SLC1A1, FAR2, RAP2A, VAT1,
FAM234B, ARMCX1, HPGD, CXCL9, RORA, ZBTB16, SLC25A4, ST6GAL1, TGFBR3, ARG2, STAC, FXYD3, HDAC9, ADAMDEC1, MMP12, IRS2, TSPOAP1, CDC42EP3, OSBPL1A
